Organism: Homo sapiens
Source: Enrichr library LINCS L1000 Chem Pert
Set type: genes differentially expressed after treatment with a drug or compound
Resource: https://clue.io/

Up-regulated or higher (15):
KCNK1, ESR1, HOXA5, HPGD, CLPX, ASRGL1, RSRP1, PRKCH, DDIT4, CTSH, TCEAL9, DAPK1, RAMP1, SLC47A1, GOLGA8B

Down-regulated or lower (43):
- ACAA2 (acetyl-CoA acyltransferase 2)
- ACKR1 (atypical chemokine receptor 1 (Duffy blood group))
- ADH1B (alcohol dehydrogenase 1B (class I), beta polypeptide)
- ADIPOQ (adiponectin, C1Q and collagen domain containing)
- AUTS2 (activator of transcription and developmental regulator AUTS2)
- C2CD5 (C2 calcium dependent domain containing 5)
- CD24 (CD24 molecule)
- CD44 (CD44 molecule (IN blood group))
- CEACAM6 (CEA cell adhesion molecule 6)
- CHRDL1 (chordin like 1)
- CXCL12 (C-X-C motif chemokine ligand 12)
- EMP1 (epithelial membrane protein 1)
- FABP4 (fatty acid binding protein 4)
- FBN1 (fibrillin 1)
- FHL1 (four and a half LIM domains 1)
- FXYD3 (FXYD domain containing ion transport regulator 3)
- FZD7 (frizzled class receptor 7)
- G0S2 (G0/G1 switch 2)
- GOLM1 (golgi membrane protein 1)
- GPX2 (glutathione peroxidase 2)
- GPX3 (glutathione peroxidase 3)
- GSN (gelsolin)
- HBB (hemoglobin subunit beta)
- KIT (KIT proto-oncogene, receptor tyrosine kinase)
- LGALS3BP (galectin 3 binding protein)
- MAP1B (microtubule associated protein 1B)
- MARCKS (myristoylated alanine rich protein kinase C substrate)
- MARCKSL1 (MARCKS like 1)
- MMP7 (matrix metallopeptidase 7)
- POSTN (periostin)
- PROM1 (prominin 1)
- PRSS23 (serine protease 23)
- PTGS1 (prostaglandin-endoperoxide synthase 1)
- RTN1 (reticulon 1)
- SERPINE1 (serpin family E member 1)
- SERPINE2 (serpin family E member 2)
- SOX9 (SRY-box transcription factor 9)
- SRGN (serglycin)
- SRPX (sushi repeat containing protein X-linked)
- STC2 (stanniocalcin 2)
- SUPV3L1 (Suv3 like RNA helicase)
- TFF1 (trefoil factor 1)
- TPM1 (tropomyosin 1)

Gene list: LJP009 HA1E 24H-dabrafenib-10
